Organism: Homo sapiens
Source: Harmonizome dataset Tahoe Therapeutics Tahoe 100M Perturbation Atlas
Set type: drug perturbation
Association: gene-drug perturbation associations by differential expression of gene following drug perturbation
Measurement: gene expression by RNA-seq

Increased expression (100):
- HSP90AA1 (heat shock protein 90 alpha family class A member 1)
- RPS12 (ribosomal protein S12)
- HSP90AB1 (heat shock protein 90 alpha family class B member 1)
- FLNA (filamin A)
- ARHGAP26 (Rho GTPase activating protein 26)
- PPP1R15A (protein phosphatase 1 regulatory subunit 15A)
- RPS3 (ribosomal protein S3)
- LUC7L3 (LUC7 like 3 pre-mRNA splicing factor)
- SAMD4A (sterile alpha motif domain containing 4A)
- EXT1 (exostosin glycosyltransferase 1)
- DST (dystonin)
- ABTB2 (ankyrin repeat and BTB domain containing 2)
- RPS17 (ribosomal protein S17)
- RPL37A (ribosomal protein L37a)
- DSPP (dentin sialophosphoprotein)
- SMYD3 (SET and MYND domain containing 3)
- SET (SET nuclear proto-oncogene)
- RPL13A (ribosomal protein L13a)
- RPL37 (ribosomal protein L37)
- SMAD3 (SMAD family member 3)
- NEBL (nebulette)
- AKAP9 (A-kinase anchoring protein 9)
- OSBPL10 (oxysterol binding protein like 10)
- DOCK4 (dedicator of cytokinesis 4)
- ASPH (aspartate beta-hydroxylase)
- YAP1 (Yes1 associated transcriptional regulator)
- ANKRD12 (ankyrin repeat domain 12)
- PARD3B (par-3 family cell polarity regulator beta)
- RPL12 (ribosomal protein L12)
- LIMA1 (LIM domain and actin binding 1)
- PNISR (PNN interacting serine and arginine rich protein)
- TUFT1 (tuftelin 1)
- RPL9 (ribosomal protein L9)
- HIVEP2 (HIVEP zinc finger 2)
- DSCAM (DS cell adhesion molecule)
- NPM1 (nucleophosmin 1)
- WWC1 (WW and C2 domain containing 1)
- WNK1 (WNK lysine deficient protein kinase 1)
- HOXB6 (homeobox B6)
- RPL26 (ribosomal protein L26)
- SKAP2 (src kinase associated phosphoprotein 2)
- EEF1G (eukaryotic translation elongation factor 1 gamma)
- RPS6 (ribosomal protein S6)
- MAN1A1 (mannosidase alpha class 1A member 1)
- EIF3A (eukaryotic translation initiation factor 3 subunit A)
- PTPN1 (protein tyrosine phosphatase non-receptor type 1)
- RPLP1 (ribosomal protein lateral stalk subunit P1)
- HNRNPA1 (heterogeneous nuclear ribonucleoprotein A1)
- SORL1 (sortilin related receptor 1)
- GPHN (gephyrin)
- SMARCA2 (SWI/SNF related BAF chromatin remodeling complex subunit ATPase 2)
- ARHGAP42 (Rho GTPase activating protein 42)
- UACA (uveal autoantigen with coiled-coil domains and ankyrin repeats)
- KRT8 (keratin 8)
- MATR3 (matrin 3)
- TNRC6A (trinucleotide repeat containing adaptor 6A)
- IL18 (interleukin 18)
- LRRC1 (leucine rich repeat containing 1)
- NACA (nascent polypeptide associated complex subunit alpha)
- ASAP1 (ArfGAP with SH3 domain, ankyrin repeat and PH domain 1)
- PLEC (plectin)
- ROCK1 (Rho associated coiled-coil containing protein kinase 1)
- SAMD12 (sterile alpha motif domain containing 12)
- MYL6 (myosin light chain 6)
- FHL2 (four and a half LIM domains 2)
- CRIM1 (cysteine rich transmembrane BMP regulator 1)
- TEAD1 (TEA domain transcription factor 1)
- MAPK8 (mitogen-activated protein kinase 8)
- DIAPH1 (diaphanous related formin 1)
- MBNL1 (muscleblind like splicing regulator 1)
- KIZ (kizuna centrosomal protein)
- ARL15 (ARF like GTPase 15)
- DNAJC5 (DnaJ heat shock protein family (Hsp40) member C5)
- HOXA3 (homeobox A3)
- HNRNPH1 (heterogeneous nuclear ribonucleoprotein H1)
- WWOX (WW domain containing oxidoreductase)
- SRSF11 (serine and arginine rich splicing factor 11)
- CEP250 (centrosomal protein 250)
- PLCB1 (phospholipase C beta 1)
- PPP1R12A (protein phosphatase 1 regulatory subunit 12A)
- ZSWIM6 (zinc finger SWIM-type containing 6)
- H2AC6 (H2A clustered histone 6)
- VPS41 (VPS41 subunit of HOPS complex)
- NFE2L1 (NFE2 like bZIP transcription factor 1)
- PNN (pinin, desmosome associated protein)
- RPL30 (ribosomal protein L30)
- APLP2 (amyloid beta precursor like protein 2)
- KTN1 (kinectin 1)
- ITGB5 (integrin subunit beta 5)
- LMTK2 (lemur tail kinase 2)
- RPL36 (ribosomal protein L36)
- DYNC1H1 (dynein cytoplasmic 1 heavy chain 1)
- OGT (O-linked N-acetylglucosamine (GlcNAc) transferase)
- SRRM2 (serine/arginine repetitive matrix 2)
- AFDN (afadin, adherens junction formation factor)
- RPS8 (ribosomal protein S8)
- RALGAPA2 (Ral GTPase activating protein catalytic subunit alpha 2)
- HOXB3 (homeobox B3)
- YWHAG (tyrosine 3-monooxygenase/tryptophan 5-monooxygenase activation protein gamma)
- LPP (LIM domain containing preferred translocation partner in lipoma)

Decreased expression (100):
PTMA, PABPC1, GAPDH, FTL, HSPA5, GPRC5A, H1-0, UBC, FTH1, MAML2, PPDPF, LOC112694756, KRT18, EZR, SLC38A1, EGR1, GOLGA4, TMEM123, IER3, CD2AP, DLG1, TOP1, TAX1BP1, SCD, NDRG1,
RBM39, STAU1, GMDS, TMSB10, BCL2L1, CANX, FRMD5, PTPRN2, RAB7A, FNDC3B, GARS1, ATP1A4, RPL8, ANKHD1, PARP14, EHBP1, EIF1, SMURF2, ZMYND8, GNAS, MGAT5, CUX1, ACTN4, UBE2C, S100A10,
MAP1LC3B, OXSR1, NFAT5, NOP58, UBE2H, TPX2, HSP90B1, TRA2A, SDK1, KDM3A, ARL6IP1, TAF1D, FBXO11, CALM2, COPB2, P4HA1, FOS, SQSTM1, COPB1, SETD5, PPARG, CTNNA1, UBR5, PGK1, CMSS1,
IARS1, USP3, NCOA3, FNBP4, NF1, GSTP1, TOB1, ITGB1, SLC20A2, PARD6B, HDLBP, ELF3, RSL1D1, MX2, BIRC6, RHEB, NCEH1, BBX, ZFAND3, MSI2, ARF1, AGAP1, MXD1, STAT1, SLC38A2

Set: Ralimetinib dimesylate_SW1417
Ralimetinib dimesylate perturbation in SW1417 cell line (Tahoe Therapeutics)
